Organism: Mus musculus
Source: Enrichr library RNAseq Automatic GEO Signatures Mouse
Set type: genes differentially expressed between conditions of a GEO RNA-seq study

Up-regulated or higher (249):
Pam, Limk1, Dab2, Zscan25, Slc9a1, Cfap45, Gm5148, Ch25h, Sh3pxd2b, Spred2, Pcdhga11, Cyp3a57, Bace2, Ifi202b, Lck, Sdf2l1, Pcdhgb1, Xkr4, Eif2ak3, Smpdl3b, Gm28036, Pcdhga4, Jdp2, Creb3l1, Adgre1,
Bin2, Dcdc2a, Clec5a, Eml6, Tram1, Lrch4, Cd33, Klk10, Rgs7, Pianp, Axl, Gm14418, Tnfrsf26, Fam131b, Gm16470, Cnn2, Gvin1, Amd2, 2810047C21Rik1, Cdc42bpg, Fyn, Ckb, Cyp26b1, Rtl5, Klf4,
Nefm, Fa2h, Spata31f1b, Gm19680, Ctnnd2, Cerkl, Pira1, Serpina3b, Gm8369, CCL21C, Pid1, Elfn2, B3gnt9, Pde11a, Nlrc4, Iqgap2, Epop, Mylk, Crabp2, Adgb, Chd5, Gm17205, Gab2, Cdk2ap1rt, Ada,
Tcfl5, Myh9, AU041133, Fgf7, Tlr8, Lcp2, Ggcx, Fyb1, Disp1, Serpinh1, Loxl4, Gm9027, Myo1c, Cass4, Pik3cg, Snx9, Loxl2, Arhgap30, Ltbp1, Ms4a14, Gm5641, Sec14l2, Gm6368, Fgf21, GM20671,
Klhl29, Clmp, Gm14388, Col16a1, Gm10548, Ptpru, Rps19-ps3, Ppara, Camkk2, Itga11, Ucp2, Apba1, Akna, Mmp12, Gm10447, Hoxc8, Gm13301, Setd1b, Shroom3, Anpep, Cgas, Cyp27b1, Man1a, Spen, Sytl4,
Gm14519, Pasd1, Cd300ld3, Aldh9a1, Prelid3a, Alox15, Trgv5, C1qtnf1, Gm4787, Fndc1, Aldh1a3, Fam3c, Pik3ap1, Nucb2, Zic1, Acsl5, Ptk2b, Ankrd55, Tdg-ps2, Zfp385b, Apbb1ip, Nox1, Samd4b, Cd180, Ptger1,
Tlr5, Adam8, Mical1, Dcst1, Gbgt1, Aacs, GM14548, Gm7424, Slc16a14, Bmp1, Pilra, Tgfbr2, Dpp6, 1810055G02Rik, Gprin1, En1, B3gnt2, Tdg-ps, Hacd2, Scube2, Dgkg, Lnx2, Creld2, Boc, Gm12715,
Spata31f1d, Plcb2, Ret, Mrc1, Dapk1, Rpl27a, Trpc4, Krt20, Pglyrp3, Arhgap26, Fam114a1, Duox2, Egr2, Sprr4, Gm3558, Cgnl1, Tlr1, Stc1, 3110070M22Rik, GM10418, Kmt2d, Txk, Scart1, Ms4a6d, Antxr1,
Snx29, Apobr, Gm11627, Tmem254, Nrn1, Pigs, St3gal4, Col3a1, Zfp831, Pram1, Cd300ld4, Sec31a, Il27ra, Xlr3a, Wipf1, Gpnmb, Slfn5, Map6d1, Tm9sf4, Mctp1, Taok3, Dnajc3, Gvin3, Cd28, Gm6505,
Pdzk1, Gm26596, Gpr153, Asap2, Tcim, Rbm8a2, Slc29a3, Gm12033, Ece1, Clec4n, Btg3, Zcchc14, Slit3, Ikzf1, Col2a1, Rps6-ps3, Dnm1, Ccdc170, Foxk1, Acot5, Negr1, Pgm3, Shtn1, Vps33b

Down-regulated or lower (250):
Icam2, Med30, Dnajc18, Apool, Tgm4, Foxp2, Klhl11, Gm11687, Gnb3, Vmn1r58, Gje1, Gm11353, Gm6136, Fermt2, Zbtb10, Zfp979, AI597479, Gm9104, Fos, Otud7b, Gm17709, Cul5, Zfp386, Pde7a, Hpca,
Ccdc121, L2hgdh, Gm20657, 6330549D23Rik, Pgap4, Lrrc74b, Stard7, Dld, Klhl24, Rpl23a-ps3, Aqp7, Hipk4, Gm9923, Atg12, Rad52, Kpna2-ps, Ing2, 4921524J17Rik, Dcaf4, Upk1a, Hivep2, Selenbp2, Lipt2, Rps12-ps5, Retreg1,
Gm44984, Dhtkd1, Rpl7a-ps10, Tln2, Mief1, Lix1, Ahsa2, Rbm48, D030056L22Rik, Nit2, Stx19, Psmd6, Brsk2, Tfam, Isg15, Pclo, Bckdhb, Gm14434, Gm7516, H4c9, Sapcd1, Rp1, Frat1, Commd3, Cdk5rap1,
GM10800, Them4, Dcun1d5, Gm2810, Prmt9, 2310034G01Rik, Grpel1, Cdip1, Oas1g, Smim13, Gbp11, Kcnc2, Zfp141, Esrrg, Fsd1l, Slc5a10, Hdhd5, Mterf1b, Cdh15, Ado, Eqtn, Gins4, Gp1ba, Rpl10a-ps1, Gfod2,
Smyd4, Lpl, Ppp3cb, Rps8-ps4, Xntrpc, Mrpl32, Klk8, 4933427I04Rik, Nfil3, Gm10110, Ramac, Glo1, Kcnk3, Jmjd7, Miip, 4930526A20Rik, Gm10175, Znhit3, Etfdh, Slc38a6, Bbof1, Msh4, Gm13408, Sctr, Lnpk,
3110001I22RIK, Eda2r, Gm4707, Efcab12, Gm14052, Mtfmt, Herc3, Gm17971, Rbm18, Uspl1, Dpysl4, Psme4, Cd320, Bcl2a1a, Rps3a2, Enpp6, Fmo1, Cxcl2, Pam16l, Tmem138, Gm43743, Shank2, Gapdhrt, GM10719, Mospd1,
Efr3b, Syt5, Gm29257, Mims1, Gapdh-ps14, Phf7, Gm8203, GM10801, Veph1, Gm10288, Plcl1, Rpl13a-ps1, Ctf2, Abcb7, Gm14735, Acvr2b, Zfp949, Mzf1, Gm7638, Trpm4, Myo1h, Kcnh2, Rpsa-ps4, Wdr31, Uqcc6,
Smad3, Mff, Gm7456, Ppp2r3c, 6430550D23Rik, Clpx, Bzw2, Zan, Stum, Gm3636, Adipor2, Tmcc1, Hdac9, Il18, Ube2s, Tfdp2, Gm7299, Gm15501, Cd19, Acat1, Rhou, Cep57l1, 4930524J08Rik, Chchd7, Mroh3,
Sgip1, Rbfox2, Zfp623, D830030K20Rik, Slc9b2, Rem2, Sacs, Gm9843, Gm16184, Actr3-ps, Timm50, Mmp24, Opn1sw, Btbd8, Gm11249, Gm5070, Ttc4, 5730455P16Rik, Rgs17, Gm8349, Gm14414, Ubl4a, Trmt112-ps2, Ddi2, Rabggtb,
Gm6863, Mettl13, Banf1, Fam53c, Dcdc2c, Zscan21, Foxn3, Gm37108, Pycr3, Cbln3, Ide, Nrep, Serpinb6b, Gemin6, Paip2b, Klhl23, Gm5559, Exoc3l, Gm9797, Rpa2, Qtman, Cfap91, Itgb6, Nrde2, Cdkn2d

Set: Detect Dlx4 Ablated Littermates GSE103971 1
Study: GSE103971
